Organism: Homo sapiens
Source: Enrichr library RummaGEO DrugPerturbations 2025
Set type: genes differentially expressed after treatment with a drug or compound
Resource: https://rummageo.com/

Up-regulated or higher (817):
ABHD2, ABL1, ABLIM1, ACACB, ACAD11, ACAP1, ACAP2, ACD, ACER3, ACSS2, ACTL8, ACTR6, ACVR1C, ADAMTS13, ADAMTS20, ADCK2, AEBP2, AGAP2, AGER, AGPAT4, AIM2, AK7, AKAP5, ALAD, ALDH4A1,
ALDH5A1, AMDHD1, ANGPT1, ANKDD1A, ANKLE1, ANKRD10, ANKRD40, ANKS6, ANO10, ANXA11, AP4M1, APBB1, APH1B, AQP3, AREL1, ARF5, ARG2, ARHGAP15, ARHGAP31, ARHGEF10L, ARHGEF5, ARHGEF6, ARHGEF7, ARL17B, ARL6IP1,
ARL8B, ARMC10, ARPC1A, ATAD3C, ATP1A3, ATP23, ATP2B1, ATP5MJ, ATP6V0A1, ATP6V0E2, ATP6V1F, ATXN7L3B, B4GALT1, BAIAP2L1, BBOF1, BBS5, BCAN, BCAP29, BCL7A, BET1, BICDL1, BIN1, BIVM, BLNK, BLOC1S6,
BLVRA, BMPR1A, BORCS7, BRF1, BROX, BSN, BTBD6, BTK, BUB1B-PAK6, BUD31, C11orf21, C12orf75, C15orf40, C1orf198, C1QTNF6, C1QTNF9B, C20orf96, C2orf81, C3orf18, C3orf62, CALCOCO2, CALU, CAMK2N2, CAND1, CAPN2,
CAPRIN2, CAPZA2, CARD11, CASP8AP2, CATSPERZ, CAV1, CBX1, CBX7, CCDC120, CCDC136, CCDC192, CCDC62, CCDC88C, CCNY, CD300A, CD300LB, CD37, CD40, CD53, CDC42EP1, CDC42EP3, CDCA5, CDH8, CDK4, CDK9,
CENATAC, CEP128, CEP20, CEP85L, CFAP161, CFAP20DC, CFAP263, CFAP92, CFH, CHCHD3, CHMP7, CHST14, CIZ1, CLDN15, CLIP1, CLMN, CMBL, CNKSR2, CNPY4, CNRIP1, CNTNAP4, COA1, COL28A1, COQ7, COQ8A,
COX7B2, CPPED1, CPT1B, CREB3L2, CRISPLD1, CRK, CRTC3, CRYBG3, CSAG1, CSAG3, CSK, CSNK1E, CST3, CTAG1A, CTAG2, CTDNEP1, CTDSP1, CTNNB1, CTNNBIP1, CTPS2, CTSZ, CUL2, CYB5R2, CYGB, CYP11A1,
CYP27B1, CYP2U1, CYS1, CYSLTR1, DAB2IP, DDAH1, DENND11, DENND1C, DENR, DFFA, DGAT1, DHRS1, DHRS4, DHRS4L2, DHRS7, DIABLO, DIO3, DIXDC1, DMD, DMKN, DMTF1, DMXL2, DNAH1, DNAJC14, DNAL1,
DNASE1L1, DNHD1, DNMBP, DOCK8, DRC9, DTWD1, DTX1, DTX3, DUSP22, DVL2, DYNLT2B, EEIG1, EFCAB11, EFCAB12, EFCC1, EIF2AK4, ELAPOR2, ELOVL3, ELOVL7, ELP5, ENO3, EPB41L5, EPCAM, EPOR, ERCC3,
ERCC4, ERCC5, ERCC6L, ERP29, ERV3-1, ETS1, EVC2, EXOC6B, FAM120B, FAM120C, FAM184A, FAM234A, FAM78A, FAM9B, FASTKD4, FBXW8, FCF1, FCGRT, FCHSD2, FERMT3, FGD6, FHAD1, FLNB, FMC1-LUC7L2, FOXL1,
FSTL3, FTL, FUZ, FZD7, GABRG2, GAGE12C, GAGE12D, GAGE12H, GALNT12, GALNT6, GATM, GBA2, GBP5, GCHFR, GDAP1, GET1, GGT7, GKAP1, GLIPR2, GLO1, GM2A, GMCL1, GOLT1B, GOPC, GPNMB,
GPR161, GPX7, GSTP1, GTF2H4, GTF3C4, GTF3C5, GTSF1, GXYLT1, H2AZ2, HACD3, HAUS2, HDAC2, HEBP1, HEBP2, HHEX, HINT3, HOXA10, HOXA3, HOXA4, HOXA5, HOXB3, HOXB4, HOXB6, HOXB7, HOXB9,
HOXC4, HOXD4, HRK, HSD17B6, ICA1L, IDS, IFI16, IFNGR2, IFNLR1, IFT140, IFT22, IFT27, IFT56, IFT57, IKZF1, IL2RB, IL6R, IMPA2, IPCEF1, IRAG2, ISCA2, ITGA3, ITGA5, ITGB2, ITIH4,
ITM2C, ITPK1, IVD, IZUMO1, IZUMO1R, JAK2, JAKMIP3, JDP2, KAT7, KATNAL1, KCNH8, KCNK6, KCNMB4, KDM5C, KIF5A, KLHDC8B, KLHL14, KLHL23, KLHL6, KMO, KMT2E, KRABD3, KRT8, KRTDAP, KYAT1,
LANCL2, LATS1, LBR, LCLAT1, LCN10, LDAF1, LIN28B, LIN52, LLGL1, LMBR1L, LMTK2, LOC102723407, LRP11, LRP12, LRRC27, LRRC34, LSM8, LTO1, LUC7L2, LUZP4, LYPD6B, LZIC, MAGEA10, MAGEA12, MAGEA3,
MAGEA8, MAGEF1, MAGEH1, MAP3K21, MAP3K7, MAP3K9, MAP4K2, MAPK11, MAPK13, MAPT, MARCHF9, MARF1, MAST4, MATCAP2, MCF2L2, MCFD2, MDFIC, MED22, MED6, MEI1, MEIS2, MERTK, METAP1, MFGE8, MGAT4A,
MGMT, MKLN1, MKRN3, MMAB, MMD, MORC4, MOV10L1, MPHOSPH9, MPP3, MPZ, MRFAP1, MRPS24, MTA1, MTPN, MYEF2, MYEOV, MYH10, MYH13, MYL6B, NAALADL1, NANOS3, NAPEPLD, NBPF3, NCF4, NCOA7,
NDUFA5, NEDD1, NEK8, NEK9, NEO1, NIPAL2, NKX2-5, NLRC3, NME4, NR2C1, NR4A1, NT5DC1, NUP133, NXPE3, NXPH4, NXT2, OAS2, OGFRL1, OLFML2A, OR8G3, OR8G5, PACS2, PAIP2B, PALS1, PANK1,
PARP11, PARP6, PATL2, PAX9, PCGF5, PCID2, PCNP, PCNX2, PCOLCE2, PDCD4, PDCL, PDE1B, PDK2, PECR, PERP, PGAP2, PGM2L1, PGM3, PGM5, PGRMC1, PHF6, PHF8, PHKA1, PIGH, PIK3CG,
PIK3R1, PITHD1, PKIG, PKP3, PLAAT3, PLCB2, PLCXD1, PLEKHA4, PLEKHA5, PLPPR3, PLSCR3, PODXL, POGLUT3, POLM, POLR2J, POMGNT2, POU2F2, PPFIBP2, PPIP5K1, PPM1M, PPP1R13L, PPP1R26, PPP1R35, PPP1R3E, PPP1R9B,
PPP3R1, PPP4R3A, PPP6C, PRDM4, PRKAG1, PRKCZ, PRKD3, PRKRIP1, PRNP, PROCA1, PRRC2B, PRSS2, PRX, PRXL2A, PRXL2C, PTGR2, PTPDC1, PTPMT1, PTPN6, PTPRE, PXDN, PYGL, PYM1, QKI, QPRT,
RAB11A, RAB14, RAB34, RAB3IP, RAB4A, RAB9B, RAD23B, RAD51, RAG1, RALA, RALGPS1, RALGPS2, RAP2A, RCAN3, RCL1, RDX, REL, REPS2, RFC5, RFK, RFPL4B, RFX2, RFX7, RHOF, RIN2,
RIPK3, RITA1, RLIG1, RMND5A, RNASEH2C, RNF113A, RNF187, RPL35, RPL36A, RPL3L, RPL41, RPL9, RSAD1, RTKN, RTL8A, RXFP1, S100A10, S100A6, S100Z, SAMHD1, SARAF, SASH3, SAXO6, SCCPDH, SCRN1,
SCRN2, SDHAF3, SEMA4F, SENP1, SEPTIN14, SEPTIN3, SETD1B, SETD3, SFT2D1, SH2D3C, SH3BP5, SH3GLB1, SH3GLB2, SHOC2, SHTN1, SIGLEC5, SIPA1, SIX1, SKAP1, SKIL, SLC16A13, SLC16A9, SLC25A45, SLC26A2, SLC2A5,
SLC30A4, SLC30A8, SLC35A1, SLC38A1, SLC43A3, SLC6A20, SLC8B1, SLC9B2, SLC9D1, SLCO1A2, SLFN11, SLTM, SMAD3, SMAGP, SMC5, SMOX, SNAP47, SNRPN, SNX1, SNX10, SNX3, SOCS2, SORT1, SOX5, SP6,
SPAG6, SPAG9, SPATA17, SPATA20, SPIN3, SPIN4, SPINT2, SPIRE2, SPMIP4, SPNS1, SPOCK2, SPRING1, SPTLC2, SRD5A3, SRPK2, SSH3, ST6GALNAC4, STAT5A, STIM1, STK24, STMP1, STOX1, STPG1, STX3, STX7,
STXBP1, STXBP6, SUSD3, SVIL, SWAP70, SYNGR3, SYP, SYPL1, TAB2, TAC4, TANC1, TARBP2, TBC1D10C, TBC1D13, TBX21, TBX5, TCAF1, TCF7, TDP1, TECPR1, TES, TEX9, TFCP2, TFDP2, THAP5,
THEM6, THOC6, TIMP1, TINF2, TLE4, TLE6, TM7SF2, TM9SF2, TMBIM1, TMC1, TMED4, TMEM140, TMEM168, TMEM170B, TMEM178B, TMEM209, TMEM243, TMEM38B, TMEM44, TMEM9, TMEM98, TMSB15C, TNFRSF10A, TNFRSF10C, TNFRSF1A,
TNFRSF25, TOR2A, TP53, TPM1, TPRG1, TPTE, TRABD2A, TRAF3, TRIM4, TRIM73, TRMT10A, TRPC1, TRPM2, TSHZ1, TSPAN33, TSPYL1, TSPYL5, TSR2, TTC31, TUBGCP3, TUBGCP4, TXNRD3, UAP1L1, UBE2D4, UBE2R2,
UBL4A, UBQLN2, UCP2, UNC13D, UPF3A, UPP1, URGCP, URM1, USP11, USP51, UTP14C, UTS2, UXT, VPS26A, VPS33A, VSTM2L, VTI1B, WASL, WDR72, WDR91, WNT3, XAGE1A, YAE1, YKT6, YY1,
ZACN, ZBED1, ZC3H14, ZDHHC17, ZFHX4, ZFP37, ZFP41, ZKSCAN1, ZNF117, ZNF136, ZNF195, ZNF208, ZNF212, ZNF215, ZNF251, ZNF254, ZNF257, ZNF268, ZNF273, ZNF275, ZNF282, ZNF30, ZNF300, ZNF320, ZNF331,
ZNF347, ZNF384, ZNF391, ZNF429, ZNF43, ZNF486, ZNF493, ZNF501, ZNF510, ZNF555, ZNF556, ZNF558, ZNF57, ZNF572, ZNF578, ZNF605, ZNF626, ZNF638, ZNF641, ZNF655, ZNF664, ZNF665, ZNF682, ZNF726, ZNF728,
ZNF730, ZNF746, ZNF77, ZNF786, ZNF792, ZNF793, ZNF800, ZNF837, ZNF84, ZNF862, ZNF93, ZNF98, ZNF99, ZNG1E, ZSWIM5, ZWILCH, ZYX

Down-regulated or lower (1498):
TPM4, SYNJ2BP, TK2, TMEM106B, SYBU, NUB1, ASAH2B, MRAS, FZD1, STAP2, TRIP10, GALNT15, TMEM33, POLG2, KAT2B, EPHX2, NDFIP2, ITGB7, GADD45A, LGALS8, ACSL5, NLGN1, ZNF354B, ARL6IP5, CYLD,
SH3PXD2A, PYURF, RIOK3, S1PR2, USP32, N4BP1, THNSL1, TMEM150A, CA10, ADA, TSLIG1, GFOD1, SH3RF3, FGFR1, DDX42, SAMD9L, PPP1R21, CTIF, DUS2, NOB1, DGKE, P2RY8, TENT4B, SIK3, P4HB,
ANK3, MPPED2, WDR3, MACF1, ETFDH, TRIM72, NUDT12, RFTN1, DDX28, ISL1, TRIQK, CYTL1, HSDL1, DMRTA1, STK40, PDE7A, ACSL1, PTTG1, WDR7, MSI2, IRF3, DDX5, C2CD2, EDIL3, STEAP1B,
LYN, AK2, VKORC1, TTYH2, DYNC2H1, RNASET2, LENG9, NOL3, CITED4, RAPGEF5, LDHD, KCNH5, RUNX1, AGAP1, MOB3A, TTYH1, CPXM1, NSUN4, DOCK7, PSKH1, TMEM132A, SRPRA, PLEKHG4, POU4F1, ARL10,
HLA-DQB2, DDO, EMB, SEPTIN7, PLS3, ZMYM2, HLA-DRB5, PDGFRL, GPR150, KLF6, HLA-DOA, TCEAL6, GNAS, ASMTL, SEMA6D, VGLL4, PRDM5, CASP6, KCNK13, IMPACT, USP36, NAV2, YTHDF3, PFKP, PTHLH,
RBM11, SLC39A6, PGAM4, SH3YL1, BMP2, ANKRD13C, STAMBP, HMMR, ZRANB2, MITF, RDH10, CGREF1, IKZF2, ID2, CLOCK, PRPF38B, TMEM132E, OLFM3, GALNT11, PDZRN4, MCTP1, FAM162A, RAB32, SGK1, ZBTB7B,
ACKR3, PIAS3, PMVK, KDM4B, OAF, ABCC4, RIMBP2, PSMB9, WIPF1, TRANK1, HYI, CASTOR2, CAMKK2, ITFG1, RAB11FIP5, SRD5A1, PSMB10, PLOD1, PFDN2, MGST1, PPCS, ZNF804A, FRYL, NRBP1, CSPP1,
CCNE2, PIP5K1B, ADAP2, ST3GAL3, STBD1, SNTB1, C21orf91, DOCK4, SMPDL3A, HMCES, PCYT2, KHDRBS1, GPR55, INKA1, NRARP, EDN1, NEK1, GPRASP2, WAC, GGACT, HNRNPLL, CRKL, ANKRD27, ST3GAL1, NTRK3,
ANKRD46, CDC42SE2, CDK14, SHROOM3, GRPEL1, FGF14, A4GALT, TMEM14B, ETFA, SLC25A24, SEPTIN9, MICAL3, STMN1, NNT, ITM2B, NFIX, NPLOC4, NUDCD2, AK4, NRDC, PLOD2, FAM171A1, GRB14, ANXA2R, NUDT21,
SLC39A8, ACTN4, HIF1A, CCT6B, SLC25A46, PTPRT, INPP4A, RAI14, PLD6, FZD6, PLXDC2, STK32B, EDEM3, CCL3L1, TTC39C, PPP1R16B, COL19A1, MAML2, MYC, CHSY3, EVI2B, PROC, SDHA, MRPS30, PCGF2,
CLEC2D, PABPC4, ARFGEF1, ATP10D, TJP2, NUP58, MTUS1, CENPT, NRSN2, IL15RA, IRF2, CAMTA2, DYNC1LI2, GIMAP2, CADPS2, LLGL1, HLA-A, BCR, THAP11, BANK1, CYBC1, FMNL3, POU2AF1, ZNF234, GNG12,
FN1, ELOC, EHHADH, SYT12, SMARCA1, B4GALT7, NCKAP1, PTPRK, OGFOD3, CEBPA, AP1G1, MRPL36, SDC4, RNF149, PRSS53, SIL1, AMOTL1, BLZF1, KSR1, ELOVL6, RAD23A, LPIN1, ITGA9, TACC1, CDK20,
TIMP2, MAP3K3, PGM1, RAB27A, NDUFS4, PINX1, MYCBP2, MAU2, TNPO2, SFXN1, LACTB2, TMEM171, ELF3, DCTD, APELA, RPS6KB1, TBCA, SELENOT, KDM5B, COX10, RBMS3, COLGALT1, TUSC1, ELOVL4, ZMYM1,
ADAT1, INTS1, TBCD, ELL, CDCA8, HERC4, RNF4, GALP, FKBP5, CC2D1A, LRP3, SMC1B, CYSTM1, SHOX2, PRDM8, NOTUM, CELSR1, NRCAM, IKBKB, STIL, ZBTB38, PRDM13, TMEM192, DPY19L1, TOM1,
RASSF4, JADE2, CYTH1, RTL6, APOL6, ARFGAP3, KIF2C, ETV1, IFI44, MTCL1, TBCK, NIP7, LAPTM5, BSDC1, DCAF7, MESP2, ERI1, NBPF14, POLR2C, ASXL3, SAR1B, ZZEF1, HYOU1, CMPK1, JPT1,
INPP4B, COMMD10, NBPF6, DOCK5, MYCN, SAMD12, VIM, SIRT7, CTSK, GJA3, EFR3A, MMP9, B4GALT6, SLC7A6, MSMO1, GRSF1, DCAF6, ZPR1, TMF1, CDH2, MVB12B, POLR3E, SLC26A11, SPOCK3, DOK6,
BTN2A2, PAIP2, PRR16, NCR2, CACHD1, CYB561D1, CDKL5, IGLL5, OAZ1, ARPC2, LOC102724428, MTFR1, MFSD11, IAH1, HLA-DPA1, HIVEP1, WLS, LURAP1L, ABTB2, PSMA8, ECH1, PRR11, SYNGR2, PIGK, AGA,
CMTM4, TAF13, FAF1, PIGY, CCDC88A, UBE2K, SCO1, JAKMIP1, PARP4, BCAT2, IGF1, CDH12, PARP8, KLHL2, PGAP4, ZNF512B, LONRF3, DHRS3, TBX2, COPS3, EFNB1, ACTN1, GMPR, GRIK4, RHOH,
FUT8, GADD45B, MND1, GLRB, RRAS2, PEG10, PDIA5, TMEM165, BMP8B, ASAP2, IGSF3, ELOVL1, SSR1, CD44, LPXN, SLITRK5, ZMAT3, SRC, CASP1, CASP4, NOMO2, NR3C1, BAZ1A, TRPS1, PLK1,
DEPDC1, ANKFY1, EIF3C, SLC41A1, RNASE1, LONP2, STX6, LOC112694756, CTDSPL, BTBD3, SLC25A19, CXXC4, MORC1, MAP2K6, SGCE, RGPD1, BUD23, TMTC2, FAT4, SUB1, ABCC1, ARHGEF26, HLA-F, MAP3K20, SLC35D1,
TAPBPL, PAFAH1B1, AP1B1, BTG3, ALPK1, SCN4B, ITM2A, CPNE4, GFM2, MRPL12, STXBP2, DIAPH2, LAMTOR5, DAPK1, MED15, POLR3GL, CYTH3, LRP12, ANKMY2, COXFA4, HLA-DMB, SLC41A3, YWHAG, NAPG, MCC,
ASPHD2, UNC5D, IGFBP3, BTN2A1, PRDM1, GSTT1, ELP2, MYO6, KPNA1, CACNA1D, STEAP1, CCDC47, EVL, KLF3, LAD1, MICOS10-NBL1, TRAF3IP3, AKIRIN1, STAT1, MKS1, OSBPL1A, KIF16B, PTPN13, FDPS, TCN2,
ARHGAP23, MYBL1, TMEM255A, NECTIN1, CIB1, PKM, UEVLD, PRICKLE2, HLTF, NLGN4X, ST8SIA2, MMAB, NRAS, F3, ACBD5, RUVBL2, HSD17B12, PRKAA1, TPBG, RUNX3, CLPTM1L, HMGB2, PPFIBP1, RBM47, FYTTD1,
CNKSR3, VMP1, COMMD8, ABCC10, STX12, PF4V1, ABCA1, GAA, CCZ1B, RHOBTB1, PLOD3, ATXN1L, EFCAB14, DYNC1LI1, SEPTIN10, CALN1, ZIC2, SACK1G, RALGAPA2, STRIP1, GPC6, IRS2, LIMA1, AIMP1, PIGM,
DNAJC15, ABCE1, CXCL14, STAT3, FERMT1, DPEP2, SOX4, JAZF1, CD48, RNF24, STOM, IL10RA, CA2, MON1B, RAB30, SEPTIN11, EPHA5, VASP, RGPD2, RNF11, MRPL37, CRYBG1, AMPD2, LGR4, C4B,
HDAC9, ZCCHC2, NRXN1, FHOD1, SEC14L1, RTN4RL1, CENPN, DERL2, PIAS2, MAFG, CKLF, DAZAP2, PTPMT1, REST, CDHR1, MAP3K14, ITGA8, DNPEP, RAC2, G3BP2, CBFB, LARP4B, LSM6, POLR1F, DLG5,
AFMID, PIH1D1, EMP2, CCNI2, HYCC1, L3MBTL4, GAPDH, EXT2, PARP14, HERC5, FAR2, FLT3LG, CRY1, ADGRA3, CPVL, MAD1L1, ARHGAP6, HNRNPDL, EHD3, NIBAN1, KTI12, FBXL7, UBE3C, CD247, MLF1,
ANKRD29, GPRASP1, GPR37, SH3BP2, LPAR1, MAPK6, LACC1, GFI1, NOAZFP, SMARCAD1, RNF19A, FAM107B, FNDC3B, SPRY2, KIAA2013, RGS6, YBX3, TENM3, EPDR1, CDYL2, ZNF629, ZNF155, GLUL, VCF1, FUCA2,
RAB18, CZIB, TCF25, WWOX, PLA2G4A, SLC49A3, ADGRE1, GGH, ANKRD33B, ROBO1, SMAP2, SCLT1, PTP4A1, RGS18, LRIG1, CABLES1, GRAMD1B, ALCAM, CTTNBP2, LEPROT, PRMT6, ZNF239, TRIM7, VPS8, CNOT7,
TAGAP, UBE2L6, IFTAP, AMY2B, TXLNA, FOXO3, ACTR3, GABARAPL1, NECTIN3, SMAD1, UTP4, TESC, CNTROB, CECR2, AKAP1, FASN, IDH2, TNRC6C, C3orf52, SGSM2, ZEB2, ZNF778, ARHGAP18, HSPA4L, KIT,
RAB2A, SULF2, NDUFV1, CA8, ADRA2A, MEF2C, BRD3OS, CD70, EIF4A2, AP2B1, CCN4, SLC9A9, LMO4, BUB1, USP6NL, NBPF20, SOX7, TBC1D30, ATAD2, RFLNB, STARD5, LRRC1, HAUS1, ZYG11A, FMNL1,
GNPDA1, HMX2, ARHGAP17, NCALD, ERGIC1, MBTPS1, PTEN, DDX60L, GUCY1B1, SMIM3, OAT, SLAIN2, SLC16A14, NBPF4, IL2RG, PPIC, SCN3A, COMMD3-BMI1, CKAP5, POU2AF3, ARMCX5-GPRASP2, PTGER4, IL15, NCSTN, RNF19B,
ADCY8, PPA2, CCDC85C, MORF4L1, PPP1R3D, SNX8, LMNA, OLIG1, EHMT2, ZBTB47, RPP25, SRXN1, ARPC5, KLHDC4, RIC8B, CHSY1, CPED1, NACC2, AUTS2, TSPAN3, GFOD2, UQCRH, DPH1, CD96, NBPF8,
CLIC2, FARP1, ELAC2, SEC22B, PTPRF, TOM1L2, AGMO, ABHD16A, PCSK6, HENMT1, HPCAL1, CCDC141, CYRIB, ZNF518B, LCP2, EFNB2, HRH2, ATPAF1, BCKDK, ADGRL1, MPRIP, HLA-DRB3, SV2C, RPS6KA2, CEACAM21,
MAST2, ZNF382, C3orf80, TMEM64, RNPEP, CES2, C4A, CARD16, RAP1A, ARID5A, NETO2, FZD8, COPS4, TMEM59, PRKCA, ELL2, WDFY3, CEP15, ZNF205, CD74, TIFA, SPECC1, LARS1, GCAT, YARS1,
LAYN, CTHRC1, MBNL1, SGCB, RUMY2, PRTFDC1, ITGB3BP, PRAF2, MAN2A1, CAVIN1, CNTN5, PTPRJ, NALF2, OSBP2, CYTIP, SYT10, ZNF785, SLC45A4, MAN2C1, FXYD5, WWC2, TMEM231, ABCD2, GNA12, GPM6B,
GPAT3, GRN, FAM169A, GAS2, RABGAP1L, GUCY1A1, UNC5C, KLRF1, MOV10, ADAM9, FOXC1, ITGAL, WDR45B, SAE1, GPHRA, SPG7, NHERF1, PDPR, CNTNAP1, PGM2, IGSF10, SLC37A2, ACOXL, LRRC41, GRIA4,
ST3GAL6, THAP6, ARL4A, RGS9BP, SLC25A1, SLC35E1, BMP7, PCDHB11, CD276, VPS37A, DNAJC30, HVCN1, RPN2, FCSK, FBXO31, RUMY3, SATB2, TRPC4AP, GALC, BZW2, NUP54, PIGN, PPP2R5B, CSPG5, PFKFB4,
ADCY6, EYA1, VARS1, TPGS2, TMCC3, PIGT, STX8, ACLY, CDCA7L, BEND4, HOMER1, FYCO1, SDAD1, KIF1C, NMU, FAM174B, PDPK1, SCARB2, SLC38A9, GLCCI1, ADGRL3, C1GALT1, DPYD, LAMC1, SH3BGRL2,
RAB11FIP1, IFI30, GPR171, YRDC, ANKRD12, JAKMIP2, ENOSF1, MED12, SEC31A, RMC1, CD320, C1R, GCNT1, RARA, ADPRS, ITGB8, WWP2, GLIS1, GTPBP1, SVIP, MYOM2, FGF13, CASP3, CCDC169, TCEAL4,
CDC42EP4, SUN1, COMMD3, BRD3, AFF1, PRDX1, MAPK1, HINT1, LIX1L, AGTRAP, EDC4, FOXK2, NUDT11, TNFRSF1B, RBBP9, DUSP5, LRP8, NUP88, SEC24D, CLIP4, LRRFIP1, MICU3, MMP16, RPA3, CNTLN,
HTR7, SUSD5, TNIP2, PRNP, LMBR1, TMEM70, LRP1B, DUSP6, ANKRD30A, GRIN2A, KIF20A, CD8B2, GPX1, KPNA2, NRP2, EIF3B, DHX15, CLIC1, MPZ, CCNH, LRATD2, STARD13, CIAO2B, REEP5, ERAP1,
MYO5A, SERBP1, DUSP4, SMARCA5, MTRR, OTULINL, SAP30, GYG1, MRPL45, TSPAN9, GAS1, SUCLG2, CCNB1, SNAI2, SORBS2, ENC1, DHX33, P3H1, NCBP3, GNAI3, MAGI2, XK, MVP, GLRX, NFATC2,
RSPRY1, DAGLB, TBC1D17, BCAR1, SFMBT2, TLE1, SCMH1, GNL2, TNS3, TRAM1, GALM, YME1L1, UNC13C, GNPDA2, EDNRB, DDHD2, FAM13A, ST3GAL5, DNMT3A, C1QL1, IBTK, RBPJ, RFFL, CA9, SLC20A2,
XAF1, SCNN1B, PARD3, ZFHX3, C4orf50, EPS15L1, GULP1, POLR3G, TMX3, CLTC, PRPSAP1, KHDRBS3, APBB3, C17orf58, UTP3, NKX1-2, ATPAF2, PVR, FRMD4A, MINK1, CLEC1B, ZNF74, HEG1, SRR, TRADD,
KHDRBS2, IL32, PTRH2, RNF138, ATP5F1A, COCH, GSTM2, TBL1X, TRIT1, NABP1, RCBTB2, SGPP2, BCL11B, TNFRSF21, CPOX, TP73, PITPNC1, ARHGEF2, MRPS6, BMP2K, IL6ST, CYP1B1, WWC3, KCNK5, MOB3C,
PLPBP, OXCT1, HIPK1, MTMR4, ARHGAP24, ST3GAL2, PCDH20, ARID1A, MAFK, ZNF703, NCOA3, CD8B, MATK, TERF2IP, UBLCP1, VWA8, STARD4, B4GALT2, HOOK2, UBE2O, SLC15A4, EIF2AK1, TLL1, DDX43, CENPB,
HLA-DRA, CDON, ENTREP3, P2RY10, VAV3, DNAAF5, FYN, CENPU, ACSF3, AADAT, BTF3L4, ZNF256, MAMLD1, INTS13, COQ9, COX18, LGALS3, CD82, CTSO, GNB4, VAV1, UAP1, TSR1, TMEM94, CTSC,
TMEM273, FOXP2, SHISA3, IFI6, PPDPF, PMP22, METAP2, OXR1, DLC1, CCL4L2, ADARB1, XBP1, SDC1, CNNM4, SLC25A20, TK1, ASH2L, MIOS, AMIGO1, RB1, THOC3, GSTM3, ENKD1, GJB6, MYO1D,
PDIA6, FUCA1, AXIN2, CDC42BPA, PROK2, THEMIS, SMARCD2, NMRAL1, PTGR3, MBOAT1, PSMG3, ZCCHC14, SPRED1, TIMM29, WFS1, F2R, COLGALT2, GLB1L2, CFDP1, UMPS, GUCD1, GOLPH3, PALLD, BID, CXXC1,
SGSH, ANKRD17, CYFIP1, DENND2D, WIPI2, CHD9, JAG2, CBX3, WASF1, ADAM28, MFSD2A, SNX18, OTUB2, DCAF8, CKB, MINDY1, LEF1, APBA2, PGK2, STAT4, KIFC3, TRIM44, CTXN1, SNCA, C4orf46,
SLIT3, ARMC1, MMP1, SNX13, BCHE, ETNPPL, CSMD3, CCR1, RORA, VAT1, ZNF83, GNG5, TBC1D5, NEK6, MAGEA6, KCTD15, FNDC10, APRT, KBTBD8, SYCP2, FNBP1L, CHODL, SLC1A4, MYO18B, EIF2S3B,
LTBP1, ZC2HC1A, HLA-DMA, DYNLT5, POLR1A, GPAT2, TMSB15B, WDFY2, AKAP8L, AKAP10, APOL1, CD79B, UBE2QL1, VAPA, COL27A1, GRK6, ENO1, PLEKHG4B, RXRA, PPFIA2, PON2, HOMER3, NUAK1, TFAP2A, MYO5B,
NOMO1, SEMA3E, TBC1D16, NRIP1, YBX1, SLC10A7, LMAN2, PITPNB, RIBC2, HDX, BPNT2, PRG2, ZNF880, P4HA1, NCDN, APP, AKTIP, HS3ST3B1, PSMD7, TOP1MT, KPNA6, ASAP1, FOXO6, PRMT9, GLT1D1,
NBPF10, UTP15, MCUB, CHEK2, DUSP10, WNT5B, CANX, HEXB, TRIM25, C1orf21, LAIR1, SEMA4C, RUFY4, ALG5, CDKN2C, HMGCR, UGT8, NDUFA13, ARK2C, SCOC, PFKFB3, CMC2, AP3S1, SEC24A, TBX3,
TRAPPC9, MARCKSL1, IFIH1, OSTC, PLEKHA2, KCTD12, ST3GAL4, CHRNA5, CSDE1, SLC39A11, CD63, ATP13A2, BIRC5, RBFOX2, RFESD, CHD3, CHN1, ZIC1, ZNF577, ITGA4, CRYBB1, TAX1BP3, LHX8, ZNF233, VPS35,
TNFRSF10D, HS6ST2, SYNDIG1, APOL3, IFIT5, JCHAIN, YTHDC2, PPARGC1A, INTS8, GABARAPL2, PPP6R1, KATNB1, KCNN3, DCUN1D5, PARM1, CAP1, GALNTL6, DENND5A, CNTN1, PRELID2, VPS28, RAPGEF2, MKNK1, SLC40A1, SKIC2,
DDX41, FAM241A, AHR, ZSCAN9, ADAM8, SHCBP1, SIAH2, FBXL17, PRKAR1A, CRYBA2, NEIL2, FRMD4B, ST8SIA4, ATOX1, UNC13B, UBQLN4, WRAP73, NDC80, RAB9A, SORL1, PCGF3, MMP24OS, KARS1, UQCRQ, ZFP91,
DENND3, DBNDD2, LAMP5, VEGFC, DACH1, OMA1, JMY, ADGRE2, HLA-DQA1, SRP72, RHOBTB3, FGGY, SH2D4A, SRGAP2B, MIS12, ARHGAP9, HDHD5, ARMCX5, SPRED2, MYO1B, TOX2, GID4, CALHM6, NDUFV2, TNFRSF13B,
TRIM6-TRIM34, GPD2, TMSB4X, HMGN5, TEAD4, CDC20, SCPEP1, MTSS2, PAQR8, ADAMTS17, NDUFAF8, RBP1, MBD1, CPQ, SYTL3, UBE2S, LDHA, SSR3, MAN1A2, PLK4, FADS2, PHKB, VPS4B

Gene set: GSE95077 1 V 0 AMILORIDE HUMAN
Study: GSE95077
